Gbm Myc Parp Inhibitor GSE131218 1
Homo sapiens, Enrichr library RNAseq Automatic GEO Signatures Human

Study: GSE131218
Set type: genes differentially expressed between conditions of a GEO RNA-seq study

Up-regulated or higher (250):
AC003002.6, AC024937.6, AC073333.1, AC096949.1, AC127070.1, AC241377.1, ACTC1, ACTL6A, ACVR2A, ADAMTS13, ADGRF3, AGO4, AL109923.1, AL513122.2, ALAS1, ANKHD1, ANKRD10, ANLN, AP000275.65, AP003419.11, AP3B1, ARFGEF2, ATOSA, ATP13A3, ATP5MG,
ATP6V1E2, BBC3, BBS12, BLOC1S6, BUD13P1, BZW1P2, C1orf115, C1QTNF3-AMACR, C4B, CAB39, CBX2, CCDC88A, CD81, CDC20B, CDC42SE2, CDH7, CDK3, CENPQ, CERS6, CFAP119, CH507-9B2.9, CHI3L2, CHKB-CPT1B, CHURC1-FNTB, CIAO3,
CLN3, CNEP1R1, CNTNAP3P2, CPQ, CRAMP1, CRLS1, CRPPA, CTAGE7P, CTC-435M10.3, CTD-2104P17.1, CTD-2331H12.8, CTHRC1, CYP2D6, DCLK2, DDAH2, DDX24, DENND11, DHRS7B, DNAJC12, DOCK4, DRG2, DUXAP9, DZIP3, EDEM3, EIF4A2,
ELOVL5, EXOSC3, FAM133B, FAM171A1, FANCG, FAR2P4, FLII, FOXK2, FSTL1, FUCA2, G3BP2, GEN1, GGT6, GIMAP2, GLRX5, GPM6B, GSK3B, GUSBP3, H2BC19P, H3-3B, H4C11, H4C14, HMGXB3, HNMT, HNRNPA1P16,
HNRNPA1P59, HNRNPF, HSD17B12, HSF2BP, HSPA8, HSPE1P10, IFT25, IFT88, INA, INO80B-WBP1, IRS1, ITGA3, JMJD7, KDM5B, KIF23, KLC4, KLHL24, KLRK1, LARP1, LGR5, LILRB3, LINC00431, LONRF2, LRRC24, LRRC41,
MAGED4B, MAGI3, MAN2B1, MFAP3, MGAT4B, MIEF2, MKRN3, MPZL1, MRPL57, MRPS11, MRPS31P4, MTFP1, MTMR9LP, NFE2L1, NODAL, NPAT, NPIPA5, NPM1P39, NUTM2A, NUTM2E, NXPH1, OSBPL7, OSCAR, OTUB2, PADI2,
PCDH19, PCDHA13, PCDHB1, PCDHGA9, PCDHGB3, PEDS1-UBE2V1, PHKA1P1, PILRB, POLDIP2, POLR1H, POLR2J2, PRDX3P1, PRKD3, PRRC1, PSMD1, RAB18, RAD50, RAI14, RAPGEF4, RASA4B, RBBP5, RFC2, RGPD6, RHOQP1, RIPOR1,
RMDN1, RP11-1070B7.1, RP11-123K3.4, RP11-1280N14.3, RP11-134F2.8, RP11-15E1.4, RP11-231C18.3, RP11-274B21.4, RP11-2C24.9, RP11-330M2.4, RP11-401N16.2, RP11-468E2.2, RP11-613M10.8, RP11-696L21.2, RP11-762I7.5, RP11-886H22.1, RP3-461F17.3, RPGRIP1L, RPL17-C18orf32, RPL9, RPSA2, RTN4IP1, RUNX1T1, SAAL1, SERPINA10,
SH3BP1, SHLD2, SIRT2, SLITRK1, SMG1P6, SMIM11B, SMN1, SPATA24, SPDYE6, SPRN, STAC2, STEAP2, STIP1, STK35, STRA6, SYT1, TADA1, TCAF1P1, TCF19, THOC3, THOC5, TIPARP, TM7SF3, TMEM168, TMEM43,
TONSL, TOP3B, TRGV1, TUBB, TYW5, UBE2F-SCLY, VAMP7, VLDLR, WDR73, WDTC1, YIPF1, Z97634.3, ZFP91-CNTF, ZMYM6, ZNF175, ZNF205, ZNF397, ZNF559-ZNF177, ZNF570, ZNF625-ZNF20, ZNF646, ZNF789, ZRANB1, ZSCAN32, ZSWIM6

Down-regulated or lower (250):
RBM5, JMJD7-PLA2G4B, MT-CO2, GCSHP5, C21orf140, HBP1, FNTB, BAGE2, CSGALNACT2, PCDHGA10, VPS37C, CTD-2132N18.3, UQCR11, H4C15, ADM5, RGPD5, SLITRK5, RIC3, RP11-298I3.5, HOXC10, SULT1A4, E2F6, BLOC1S5-TXNDC5, OLIG2, VIRMA,
AKR7L, RP11-146B14.1, GUCD1, ARPC4-TTLL3, ACOT9, FANCD2P2, GAR1, PRRG3, TANK, MFAP1P1, RP5-994D16.11, CRX, NPIPA1, RP11-651P23.4, SRGAP1, XKR9, RIMKLA, IRX5, SELL, C4BPA, PI4K2B, EFNB2, HS6ST2, KBTBD11-OT1, RP11-1415C14.4,
RP13-582O9.6, AC090094.1, AGTRAP, MT-ND1, EIPR1, MGC2752, ZNF511-PRAP1, TAF10, PSMC5, PSMB2, PCNX3, CTC-360G5.8, CNPY1, RP11-467J12.4, IGF2, RP5-850E9.3, MZT1, FBXO36, PLCB3, RNF213, KCNK3, RCL1, AC006509.7, PARP16, AC136289.1,
RP11-104G3.7, FAM181B, EML1, RTRAF, PTGR1, SPDYE10, CGNL1, MT-ND5, TMEM235, FERRY3, SPP2, RNF126, PDGFB, RP11-341A11.3, ENPP1, ZNF552, ACTG1P20, TRIM58, BRIP1, SARNP, PGK1, PLD1, MROH6, EPS15, BCKDHA,
DMTN, SYCP2, RP4-539M6.19, SRCAP, VMAC, XXBAC-BPG246D15.9, ABC14-864958H18.2, LILRA5, RP11-96L14.7, RP11-15H20.8, TNFSF9, CCDC50, SLC9A1, SC5D, FRG2DP, BROX, H2AC18, VDAC2, EIF4EP2, NCBP1, CTD-3138B18.4, TEN1-CDK3, RP11-195E2.2, GCHFR, KIF21B,
RTEL1-TNFRSF6B, RP5-864K19.6, PRKCE, RP11-512M8.5, HNRNPA1P29, NADSYN1, GTF2IP4, WIPF2, NAP1L4, CD160, EIF3FP3, TM9SF4, YPEL1, MINDY4, FNIP1, MT-CYB, ZNF75A, AC006011.4, FOXD4L1, TUNAR, RP11-141C7.5, ZNF20, SLC35A5, PFKP, TBXA2R,
AGAP7P, ZSCAN22, FSIP2, SMIM11, SLC46A1, KAT5, POC1B-GALNT4, FBXO10, HCFC1, RP11-178L8.4, FBP2, SHLD2P3, RP11-1319K7.1, CTD-2545G14.7, TMEM218, ARHGEF26, NKAPD1, UGT1A7, PURA, ZFYVE9, RP11-438J1.1, RPL11, TNNT2, TMEM8B, CERCAM,
RPS3, LRRC37A, DNAAF8, CCDC40, MT-CO1, STT3A, TMEM167A, RP13-1032I1.10, PDZD11, AC027682.1, FAM153A, MAX, CCZ1, RP11-677N16.1, STARD5, FAM86HP, ITGAD, RTL8C, CTDSPL, VPS37B, CHD8, PPARGC1B, PLPP6, GTF2A1, RP11-244H3.4,
CHRNA1, DAP3, MAP7D1, RNF10, RELT, ANKHD1-EIF4EBP3, SP140L, KCNG2, ABCC9, SH3GL1P3, CTDSP1, HDDC3, MT-CO3, VWA5B1, SEPTIN11, PEX5, PCDHGC4, USP32P3, PCDHA7, UBE2SP2, CH17-264B6.4, LOC102724594, CTD-2514C3.1, ZNF542P, PON3,
RP11-472B18.1, A2ML1, ADISSP, RAMACL, RAD54B, RP11-435I10.4, ZNF619, SAR1B, RP11-958N24.1, MT-ATP6, RP11-705C15.2, CDRT15P1, PDIK1L, LA16C-306E5.2, NSFP1, MFSD1, SLMAP, VPS53, ZG16, MT-ND4, MSRB2, AL109927.1, RADX, FRG1DP, PRMT2IP
